# CPC010 MCF7 24H-BRD-A37735495-10.0

Organism: Homo sapiens
Source: Enrichr library LINCS L1000 Chem Pert
Set type: genes differentially expressed after treatment with a drug or compound
Resource: https://clue.io/

Up-regulated or higher (134):
ABCA1 ABCA5 ABCA6 ACTG1 ADAM23 ADIPOR2 ADRA1A AHNAK ALDOB AMT AMZ2 ANKRA2 ANKRD12 ANXA2P1 APBA1 APEH APOE ARHGAP25 ARL4A ASB4 ASRGL1 ATP11B ATP6V1E1 ATRAID BAP1
BBS4 BHMT BNC2 BTN3A3 C11ORF48 C6orf62 CALU CAV2 CCNB1 CCR3 CD81 CDC42EP4 CDHR1 CENPI CFH CIB2 CLN3 CNPPD1 COL1A1 COL4A3 CRAT CRY2 CT62 CTBP2 CTRB2
CYLD CYP2E1 DDB2 DDX18 DERA DMAC2L DPT DR1 DTL EDEM3 ELAVL1 ELAVL2 ENDOU EP300 ERLIN1 F13B FAM163A FBXW12 FH FOXC2 FOXL1 GALR2 GFI1 GMPPA GNAZ
GNL3L GOLGA2 GRN HACD3 HDHD5 HEBP1 HEG1 HERC6 HFE HLF HLTF HNF4G HOXA11 HOXD9 HSPA13 HSPH1 IFNGR1 IFNW1 IGHM IL16 INPP5D KCNK7 KIAA0319 LOXL1 LYRM1
MBNL2 MELK MPIG6B NOSIP NOX4 NR0B1 PCK2 PKP3 PLEKHM1 PMM2 PNP PROS1 PRPF18 PSMB5 PTCD1 PTK2B RAC2 RAD50 SH3BP5 SLC27A3 SMC1A SPACA9 SYNGR3 TAF1A TALDO1
TANC2 TBC1D9B TLCD3A TMEM258 TP53 UBQLN2 VWA7 ZNF839 ZZEF1

Down-regulated or lower (226):
AASDHPPT ABCC6 ABCC8 ACOX1 ACTB ACTR5 ADAM5 ADAMTS7 ADAR ADCY1 ADI1 ALAD ALDH3B1 AMD1 ANGPT2 ANK1 ANKHD1 ANKLE2 ANKRD12 ANKRD2 ANKRD36BP2 ANO10 ANXA3 APAF1 APPBP2
ARAP2 ARAP3 ARHGAP33 ARHGAP35 ARHGDIB ARHGEF40 ARID4B ARL1 ARL6IP4 ARSB ASB1 ASCL1 ASMT ASPH ASTN1 ATP2A3 ATP5MJ ATP6V0E1 ATP6V1D ATP8B2 ATP8B4 ATP9A ATRX ATXN2L BABAM2
BAZ2A BCAP29 BCL6 BMAL1 C14orf93 CACNG1 CALCRL CALR CALU CAMSAP1 CANX CAPN3 CAPN9 CAPNS1 CAPRIN1 CASP10 CCDC144A CCDC15 CCDC33 CCDC40 CCDC93 CCL18 CCNC CD24 CD47
CD6 CD7 CD80 CDC14A CDC16 CDC25A CDH18 CDKL5 CES3 CHD3 CHML CISD1 CLDN11 CLIC4 CLINT1 CLTCL1 CMPK1 CNIH1 CNOT4 COA1 COL1A1 COL4A6 COL5A1 COPS8 COX7A2
COX7B CPNE3 CPSF7 CREBBP CRK CRYBB1 CSNK2A1 CSTF1 CTRL CTTN DAXX DBN1 DBP DCAKD DEFB1 DEGS1 DENR DFFB DIMT1 DNAAF1 DNAJA2 DSN1 DSP DUSP3 DYNC1LI2
DYNLL1 EBP EGFR EID1 EIF4G1 ELAVL4 ELK4 EPM2A ERAP1 ETF1 FBRS FLAD1 FOLH1 FRAT1 FRAT2 FUBP1 FXYD3 GABBR1 GABBR2 GABRA5 GABRG2 GADD45GIP1 GAR1 GAS7 GFI1B
GGCX GK GNB3 GNPAT GORASP2 GPATCH3 GPD2 GPLD1 GPM6A GPR161 GPX7 GRIN1 GTF2A1 GUCY1A2 H2AC6 H2AC8 H2BC5 HARS2 HAUS7 HBB HNRNPC HPCA IFT81 IGFALS IGHM
IKBKE IL1R1 KIF14 KIFBP KLF15 LAGE3 LBR LRRC15 LSR MARS1 MBTPS1 MIF MLLT11 MNAT1 MSH6 MTCL1 MYL9 NNT NR2E3 NRIP3 NRP1 PHC1 PIP4K2B POP4 PPP2R5B
PTPN21 RPL39L SACK1E SATB1 SFI1 SFN SLC30A3 SLF2 SPAG7 STAT5B TIMM17B TMCO1 TOX4 TPD52L2 TRAPPC6A UFM1 WASF3 WIPF2 ZC2HC1C ZNF10 ZNF783 ZNF79 ZNF862 ZNHIT2 ZNHIT3
ZNHIT6
